Set: BF-49-QA17_1uM
Species: Homo sapiens
Database: Harmonizome dataset NIBR DRUG-seq U2OS MoA Box Gene Expression Profiles
Description: Dose=1uM, Vaf347 (Novartis, 10172275)
Link: https://pubchem.ncbi.nlm.nih.gov/compound/10172275
Set type: drug perturbation
Association: gene-drug perturbation associations by differential expression of gene following drug perturbation
Measurement: gene expression by RNA-seq

Increased expression (671):
MT1E, CYP4F2, MT2A, MT1X, CLU, TIMP1, IRGM, HBA2, STMN4, ISG15, CITED2, CCDC85B, SLC25A21, PIKFYVE, DHRS2, JPT1, TMPRSS9, GAST, TNFSF9, TMEM205, C11orf86, FAM89B, AVPI1, PRDX1, RHOF,
VGF, MICA, CCN2, ASMTL, POLR2L, IL18, PRPH2, ATP6V0B, CD70, CSRP1, IER3, SYT4, RPL3L, CYP4F3, MYL12A, PLK3, GNB1L, CPA4, FHOD1, MSRB1, GPX4, COX6A1, RPL18, ATP1B2, IFI30,
HPCAL1, UPP1, LOC112694756, MYEOV, ZNRD2, MMP10, ELOB, KRTAP2-3, IGFL1, RPS18, KRT17, SYT5, SRXN1, RAB3C, GSN, PHLDA2, SDC4, BCL2L12, CIAO2B, NPPC, CDC20, PCSK1N, TAGLN3, IER2, ZNHIT1,
ATOX1, MT1H, CCL20, PPP1R18, CALY, TUSC2, CBR1, AREG, TTC9B, BCAS4, EHBP1L1, HLA-DMB, CSF3, CARD19, BOLA2B, FTCD, ATP5F1D, BLVRB, ETHE1, HTR3A, HES7, FSCN1, EGFL7, CKB, SF3B5,
ANTKMT, RPL19, RPS5, RNASEH2A, IFT22, PPP1R35, RHOB, EFNA3, PPM1J, PLAUR, CIB1, POLR3H, MAPT, CTSB, SLC18A3, EMD, VKORC1, GM2A, MAP2K3, TUBA4A, RPS10, CDPF1, SHD, UBXN1, FXYD1,
ACOT7, ATP6V0D1, CARHSP1, NDUFB10, RRAS, C19orf53, KCNQ2, RPL8, PTGS1, SLC2A3, UBE2QL1, RPL36, ARL14, EFHD2, KATNB1, UBB, SMAD3, A1BG, SYP, ARL14EPL, EIF3C, GRB2, MAPK10, MAPK8IP2, RPS28,
OXLD1, METRN, PINK1, RPL35, SOWAHC, CRYM, KDM1A, PPP3CA, IMPA2, SERTAD1, FBXL15, DCXR, GCAT, RSPH1, GSTP1, DUSP12, PLCD1, CHST8, UBE2L6, TCN2, HSPA1A, SYNGR2, FXYD7, APEH, HMGA1,
RPL23, THEM6, RND3, DFFA, S100A6, SYNJ2, HLA-F, OAZ1, TXNRD1, DRAP1, PLIN3, B4GALT1, LMNA, NEDD4L, HPCAL4, MAP1LC3B2, TUBB2A, TIMP2, FGFR1, MYCT1, RAB24, CLDN4, RGS10, GPRC5A, UBA52,
CXCL8, ARID5A, RPL38, COX5B, TMEM256, COL26A1, SPSB2, ROGDI, TGM2, ATP5MC3, SNX8, CCNI, GPAA1, NANS, AAMDC, IGSF8, TRIM9, SMOX, EMC9, RPLP2, CREB3L4, CDK5R2, NDUFAF3, HAP1, PRADC1,
LRWD1, S100A4, SELENOM, TXNIP, CHPF, ARG2, GDE1, CHGA, IL24, DUSP2, HBA1, PUSL1, COTL1, CAMK2N2, NCAM1, MEAK7, ITGAX, FRMD8, NAA38, SLC35F6, ALG3, DOCK4, SHC1, AIG1, TSC22D4,
PNPLA2, OBSL1, CYSTM1, LGALS3, GRN, TXNDC17, MICU1, ADRM1, RPS3, VAT1, SYN1, INTS11, COX6B1, SCO2, HDDC3, MYL12B, CLEC11A, OPTN, ARMC7, JMJD6, PSME2, EEF1D, GDF15, C19orf81, LRRC20,
DNAJC12, MAP1LC3B, MRPL13, NR4A1, ETV4, TMEM270, CYTH4, NFKBIE, RHOC, GDF11, CSNK1E, TRIM35, ACAA1, STX10, AQP3, UBL5, CLTB, PLPP6, NOSIP, POLD4, TMEM38A, HLA-DMA, FAM187A, SNRPD2, PIM3,
HMOX2, CBX7, ATG101, SIRT7, HLA-DQB2, KIF3B, MDH2, MAP3K14, TCEA2, ABHD2, HSD17B10, DCTN3, TMEM198, TRAPPC1, EPAS1, RIMKLA, MAML3, NGFR, CHST12, SOD2, TAC4, SNTA1, PRDX5, PDLIM4, DLL3,
SCRT1, CAMKV, CNFN, RNASEK, MTSS1, TMEM158, SFR1, GGA1, PTRH1, CHLSN, REEP6, ZNF114, SNRNP25, BEST4, NMNAT2, MRPL55, RAC2, EXOSC4, EPHB6, SLC48A1, FAM229B, GNAI2, ROPN1L, GPRIN1, METTL23,
LIPH, RPL37, WRAP53, ETFB, KCTD11, GNB2, OAZ2, KLC3, LYPD3, ZC3H12A, SFTPA2, PI3, CALCOCO2, ABHD10, RNF167, CCND3, PSMG3, AKR1B1, PORCN, SGTB, TOMM20, OSBP2, RSL24D1, FOXO1, HBEGF,
PGP, PREX1, APLP2, LYPD5, TMEM86A, NQO2, ELOF1, UBE2S, STMN3, DUSP7, MKNK2, PODXL, RPL10L, PCMT1, ALAD, TUBB2B, SYT12, SLC25A11, NEURL1, SYTL3, HLA-A, RPS15, CYP2S1, ACADS, ENKD1,
SLC39A3, RHOG, MRPL36, FLNC, MAPRE3, LRRFIP1, DCBLD2, SYT7, NIT1, ABTB1, GABRD, CXXC1, PITPNM1, RPL18A, PSMD3, PGF, APLP1, MAFK, EIF4EBP2, PYCR3, UBTD1, NDRG1, STAT3, MPG, GPANK1,
PLCD3, CCDC184, RNASET2, PAQR4, MAX, RRP9, MAPK8IP1, ARRDC4, CEP131, UBL4A, CDC37, NEFL, IRF3, CALN1, PPM1G, TEAD4, PI4K2A, MPRIP, COL5A3, PPP1R1A, EZR, CPLX1, POLR2J, BOP1, PSMB9,
MPC2, PLAT, TUFM, ELOVL1, LPCAT3, USB1, ATP5F1B, BCL2L1, CRTAC1, PTTG1IP, ING1, CPTP, ENO2, KCNK9, DUSP18, ELF3, STK17B, SLC25A37, PTGES, MAFF, BRI3BP, RUVBL2, ERCC2, YIF1A, OCEL1,
SSBP3, COPE, NEFH, NECTIN2, MAPRE2, TMEM92, SIRT2, DHRS7B, RPS6KA1, NOC2L, HID1, PAOX, CTSD, CCS, INSL4, DACT3, POLR2H, DRC9, TMEM141, UNC5D, PCDH7, TMEM59L, STC1, JMJD4, TOM1L2,
NR1D1, ZNF699, GPS1, FLAD1, MUC5AC, SPATC1L, ADCK5, ARC, MRPL41, MTURN, CCDC134, EEF1AKMT4, C11orf24, DAPK3, HAGH, SH3GL2, MT1F, TDRP, PPP2R5B, TMEM14B, GDAP1L1, CLIP3, HMOX1, ITM2C, FOXK1,
OSER1, DUSP5, BBS7, TMCC2, TUBB4B, PTPN1, NAA10, ANG, SLC25A39, NDUFA2, CENPB, RPL11, ZNF593, ALKBH5, RPL28, MPZL1, MYC, OPN3, TSEN34, R3HCC1, RNF181, IFT57, CATSPER1, BCKDK, RPL36AL,
UBALD2, TMEM145, AMPD2, WDR54, TGIF1, DST, ERRFI1, NAB1, NAB2, SUPT5H, TMEM177, SLC25A45, CAV2, C11orf71, IER5L, CDC42SE1, TKT, TMEM255B, ZFP41, EMC3, DYNC1H1, PARP16, CAMK2N1, DHDH, DTX2,
PCDH1, LEPROTL1, EPOR, TAF10, VDAC2, TRIM27, ASB6, ASGR1, C1QL1, TMEM160, RPS21, NDUFA3, SAPCD2, HES6, STUB1, RAB5C, IFI27, CDR2L, MYO1E, MARK4, BMERB1, MSX2, ZFP36, APRT, SPCS3,
RITA1, DNAI1, KHK, ZMIZ2, RPS27, FXYD2, TCERG1L, CRLF1, MAL2, MLF1, FASTKD4, NTHL1, ALKBH2, PLEC, BCL3, AIF1L, SPANXB1, PPFIBP1, OASL, IGSF9B, DPCD, SH2B2, GNAZ, BEX2, PLA2G15,
GRTP1, EDC4, CRK, LRRC23, AKR1C3, WWC1, BCL10, IFT43, PPP1R9B, CALM3, ETNK2, SORT1, DAD1, GTPBP3, MAPKAPK3, RNF24, CXCL3, TRAK1, CTDP1, SNF8, PAXX, PRKCA, PAQR5, TEX19, FCRLB,
UBL7, CDK5, CCDC47, ATP6V1A, SMAP2, FAM234A, SLC38A1, IFFO2, HEMK1, RGS3, ARHGAP9, HAGHL, CYB5R1, MFSD2B, SH3PXD2B, PPARA, HLA-B, ACYP2, MVB12A, SDHAF1, GPS2

Decreased expression (777):
SERPINH1, AP1M2, CLPTM1L, TRIP6, TPM1, TYMS, PMF1-BGLAP, PDLIM1, HDGF, TUBB, DTYMK, CCDC80, CENPM, TMSB4X, PCLO, TUBA1B, KRT75, FUCA2, FSTL1, CDK4, SUMO2, BIRC5, GNAS, ADI1, EDN2,
PCBD1, HAPLN1, CXCL14, KLK6, TAGLN, MFAP2, ACKR3, PHF19, SMARCB1, FHL2, KCNMA1, COMMD7, MTHFD2, IRAK1, GSDMD, LSM7, NUPR1, PSMB5, COMT, SCARA3, RHNO1, MCM3, GLS2, CTSC, RAB15,
STMN1, ANP32B, ANXA8L1, BRK1, PARVA, NUCKS1, MTHFD1L, TGFB1I1, CRYAB, MAB21L4, LOXL1, ANAPC16, TIMCC, SLC12A7, S100A2, EIF4G2, C12orf57, RAN, TRPM2, MAGED1, ERG28, RHOBTB3, HNRNPC, COL16A1, HSPB1,
BEX3, NDUFAF8, TPGS2, C1orf198, CMTM3, NNMT, UQCC2, PCLAF, SDK1, LIF, VOPP1, CDK2AP1, RBM3, TNNT2, GTF3C6, GPC1, MRPS7, CSDE1, UFC1, SDC1, MMP2, CRTAP, GNB1, CHRAC1, DHRS4,
HDGFL3, HSP90AB1, ST6GALNAC5, HNRNPAB, C22orf39, RBP1, PLK2, NSD2, TFDP1, TUBB6, LYPD1, RNF103-CHMP3, FIS1, DHRS11, TXNRD2, ANO2, SYDE1, RPS27L, DNAJC9, COMMD4, SRSF3, NREP, MED24, NPPB, PLP2,
CSE1L, DNAJC5, ATN1, CAMK1, GPC6, CKS1B, SPARC, ZNF428, SNAPC5, NDUFB2, SRSF2, MEPCE, TLCD3A, WNT5B, CENPN, SNRPC, TMPRSS4, UNC13D, KRT80, CD151, QPRT, CAPN2, COL1A1, APEX1, SHMT2,
PXMP2, LTBP3, MYL2, TXNDC5, NPM1, HIGD2A, PDIA6, ALDH3B1, MELK, KPNB1, RBX1, FKBP9, C1orf53, NEK6, PDCD2, HMGB2, ARPC1B, SNX5, SHISA5, RANBP1, RBM39, AURKA, UBE2C, HMGN2, MDK,
SYTL1, SMG9, UNKL, DNAJA1, KRT81, DNPH1, RAB34, LOXL4, SDC2, RNASEH1, AEBP1, STOML2, CKAP4, AXL, CALM2, ILF3, DHRS4L2, MMP24, MARCKSL1, FZD2, ZWINT, SMIM10L1, BID, KCTD15, MCM7,
UBE2Z, MFAP5, PDCD7, HDDC2, PGM1, DDB2, PSORS1C1, AMIGO2, TNIP2, ZNF580, NCF2, CPNE2, EMP3, KCNJ3, TCF25, USP5, SUN3, CBX5, PLEKHJ1, MBOAT7, LYRM4, HNRNPDL, TSPO, FDFT1, MAGED2,
SHISA9, CNDP2, PSPH, SORBS3, CDCA8, WNT11, TAX1BP3, REPIN1, MARVELD1, TLE5, DNLZ, DMKN, HOMER3, HINT1, PDLIM2, MICALL1, CHD3, AVEN, NME4, SEPHS1, TOR1A, FRMD5, RAB32, BOD1, ZXDB,
MED28, PSMB8, SYNPO, SMIM7, SIRPA, NCAPH2, CCDC102A, BORCS7, PNMA6A, JTB, PEF1, ZCCHC3, ERH, NDST1, STK25, PTPN18, TOMM22, HAX1, HRCT1, ACOD1, MRPL48, RBMX, RBPMS2, ITPA, NELFCD,
RCN1, SGCB, C1QTNF12, NAP1L1, CCNB2, HCFC1, TENM2, MOV10, SRI, TRIM16, CANX, MRPS16, TMEM39B, PMEPA1, TP53I3, ITGAE, KEAP1, EDIL3, MATR3, RBM8A, CENPF, PLPP4, SRSF7, LTAP1, NUDT16L1,
C5orf24, DNPEP, IFITM3, COPRS, PHGDH, XRCC6, SARDH, PTRHD1, SLC25A3, NASP, IDH3B, CNN3, MAP3K20, UNG, DMAC2, KRT33B, BAX, NUDT15, SMARCD1, TMED1, PHPT1, OLFML3, PXDN, TNRC18, RNF7,
EI24, YDJC, DYNLL1, SERPINB6, SLC25A26, SLC12A5, PIGW, TOP2A, TMEM200C, FOXF2, IAH1, CTPS1, CRTC3, PEA15, HPS4, MSANTD3, PFN1, SPG21, EVA1A, PACSIN3, HSPA5, POLA2, UBTF, PLAGL1, HIRIP3,
GPX8, CALD1, HRNR, CDCA3, CYTL1, GINS2, RARRES2, ANXA10, JDP2, CMPK1, HDLBP, PARP2, PPP1R14B, HNRNPD, YWHAZ, MSMO1, NFIB, PTMA, COMMD1, GPATCH4, NFKB1, MED16, CALB2, MTA3, MTCH1,
PRKRA, GSTZ1, VAMP8, CNPY3, CDCA5, ELAVL1, MPHOSPH9, XRCC5, TPST1, CDH13, HNRNPA3, TAPBP, CASP4, BMPR2, RBM10, C5orf46, PHLDB1, RPS23, MMP14, FOXM1, TSEN15, EPDR1, MCM5, GTF2IRD2B, RCC1L,
DOCK2, BACE2, ENOSF1, GPX1, MORF4L1, CCDC50, CPSF7, EEF1A1, HJURP, SPATS2L, RAB43, PIEZO1, NUDT8, RBMS3, MN1, THY1, EEF1A2, GPR87, RBM14-RBM4, YAP1, MRGBP, KTN1, SET, TUBA1C, PLAC8,
ARHGEF40, NT5C, ARID1A, MYBL2, TNS1, MECP2, TMPO, CCDC22, TNS3, FOXS1, YBX1, TBC1D5, TMEM98, TIMELESS, ADGRG1, AAR2, HDAC7, HUNK, COL4A2, PSMC3, TMEM45A, MRPL49, NQO1, USP24, BAG2,
GPC4, ARFGAP2, TNNT1, CZIB, SSRP1, LRRN1, LAMA5, GSTO2, TRIM5, NIPSNAP2, GAS6, SRMS, EPC1, MOB1A, TMEM97, PFKL, ZNF16, RPS12, SERTAD4, C1orf216, YWHAQ, MOB3B, NUDT13, DYSF, ATP5MF,
SHCBP1, NCS1, PRMT2, ZNF688, DUT, KIF20A, WDR13, PTPRA, IPO11, MANBAL, SSR2, SDHAF2, RBM5, HOXD11, PHF5A, ID3, APOBEC3B, PSAT1, SCX, DNAJC15, CENPH, EDARADD, MCM6, ZNF219, INTS14,
NINL, MTHFD1, MGME1, TUSC1, SCMH1, SOAT2, BABAM1, KCNN4, URI1, USP22, ZMYM4, EBPL, MSI2, PER3, FLII, QKI, SUV39H1, ASXL1, DNMT1, LANCL2, SMYD2, U2AF2, CUL7, WDR6, SPAG7,
ATP5MC2, DKC1, PUF60, FRMD6, NDUFS2, MAP4K4, CHURC1-FNTB, POLE4, FEN1, CREB3L1, UBE2E3, STRA6, RBBP4, RRM1, MISP, INPP5D, PSMB6, BCAT1, ORC6, IPO4, PPT1, PARVB, PTBP1, PAGE2B, LCTL,
PIGT, MSRA, CHCHD5, TBC1D22A, RXYLT1, MVB12B, DDTL, DDX17, CDC16, DENR, FAM111A, CCT5, CC2D2A, ATP5PB, UBE2J1, DIS3L, XBP1, MRPL3, GAREM2, VBP1, PON2, MRPS18B, SYPL1, ABHD14A-ACY1, SRP72,
BNC2, TPM4, MED12, CDKN2C, TAF9, NDUFAF6, FST, TRIM28, MPDU1, CAPNS1, SDR39U1, UBE2V1, CYBRD1, CDC45, DEK, COA3, SRP9, TRMU, SGF29, TSPAN6, BAZ2B, PRKAR1B, HNRNPH1, CENPA, HMGB1,
SLC35B1, ANXA2, ALDH18A1, LSM6, MAGEA3, FANCC, RPS20, SLC6A9, NADK, P3H4, PSMA1, CTDSPL, EIF2S2, ERBB2, PCSK7, WNT6, EPS8L2, CIZ1, RPN1, SERF1A, TMEM11, RAVER2, USP11, PDCD5, PPP1R13L,
GLI3, MAGED4B, DNAJC8, LRRC41, NONO, CDK6, YWHAE, ACAA2, FAM171A1, HNRNPA2B1, PRC1, TRO, MAGEA8, SYNCRIP, EMC1, SUGCT, REEP3, UQCR10, MRPS15, PTGFRN, MAT2B, FNTA, SF3A1, TXNDC15, DCHS2,
TMED4, SYT17, HNRNPK, SUPT16H, ANP32A, PPIF, DELE1, RAB22A, YY1, THG1L, GTSE1, FKBP3, ITGB5, HMGB3, GNPAT, TEAD2, RASL10B, UCK1, SPAG5, HSPA8, CCNA2, STARD8, ZC3H7B, PYM1, EFEMP2,
USP1, ST20-MTHFS, FAM219B, ZNF639, SACK1H, RFLNB, PLD5, MLLT6, TSPAN31, KIF2C, BIRC7, EMB, IKBIP, SLTM, NFYC, WDR18, UXT, DHCR24, RNASE3, RCAN2, HMGCR, HERPUD1, PDIA3, RPS27A, EPC2,
DRC8, POMT1, STAU2, NDUFA9, ASPH, P4HTM, MGST1, DLGAP5, SRSF5, LSM5, CUEDC1, SFXN5, GPR176, B4GALT2, MGRN1, SPECC1, MCRS1, UBAP2L, PSMD7, MKI67, C19orf33, MZT2B, SIPA1L1, CIAO2A, WTIP,
KIF4A, DGKH, PPIC, ZBED3, HOXC11, DDX5, GID8, FIGN, PRR5L, ANAPC7, SFMBT1, LDHB, TTF2, TMED10, ZBTB2, SPINDOC, SNRPF, RTF2, MICOS10, EMC10, RSRC2, NT5C3B, EGLN2, MZT2A, ECSIT,
CUTA, SBF2, CMSS1, FMC1-LUC7L2, CHST14, PKN3, GUCD1, FASN, TPD52L2, POLR1A, GLI2, WDR62, LINC02762, CHD1L, SPRYD4, ZNF789, DBN1, URGCP-MRPS24, PKP4, TOR3A, FARP1, PTP4A3, PLXNB1, PPP1R3F, SGSM2,
UHRF2, DCTN2
